Organism: Homo sapiens
Source: Enrichr library Disease Perturbations from GEO
Set type: genes differentially expressed in disease samples or models against controls
Resource: http://www.ncbi.nlm.nih.gov/geo/

Up-regulated or higher (326):
HLA-DQB1, ACE2, MYH11, PCOLCE2, AP3M2, TSC22D2, ZBED8, ECM2, CFH, TNNT1, RYBP, PRDX4, ANOS1, SLC7A1, FBN1, SMS, HSPH1, P4HA2, NOTCH2, NOTCH2NLA, POSTN, HSPA4L, CCDC28A, PDGFD, TRIB2,
PLAGL1, EGLN3, STON1, MYBL1, SMC4, PABPC1, JAK2, ENO2, SPRY1, USP46, GPRASP1, LTBP1, NAV2, TYRP1, BHLHE41, ASMTL, KLHL3, INSR, VWF, FEM1C, AUTS2, NES, NCKIPSD, HMGN2, PSD3,
TRIB1, ABHD2, FGF1, EFEMP1, IFT20, CDKN1B, ZFYVE16, SPP1, FSTL1, LAMA2, COL5A1, CPE, FLNA, BAMBI, CCND1, FRZB, CHST3, FZD1, GLRB, FSTL3, CXCR4, ADM, WWTR1, ODC1, FLRT2,
MEOX2, PER2, PIK3R1, DOCK9, LTBP3, EPS8, EIF2S3, FRMD4B, MYO1D, TCF21, PCDH9, ARB2A, MEAF6, USP9Y, FBLN5, DELE1, DNAJC6, CLK4, BACH2, AMPH, ID4, ARHGEF9, TRMT5, ZSCAN18, SPON1,
MYH10, GSDME, RPS4Y1, PTCH1, CLEC3B, RECK, SULF1, DNAJB4, FNBP1L, SSPN, ITGBL1, ENOX1, FARP1, ACTA1, STAT4, CDH19, ANKRD36B, INPP4B, CRIP1, CYB5R1, SLC25A5, FILIP1L, DUSP6, SPRED2, TAPBPL,
MAP3K7CL, VCL, LRRC17, SLC46A3, NPPB, ACTA2, EIF1AY, TMEM45A, COPG1, UCHL1, MYLK, NFASC, MFAP5, FAM216A, HTRA1, EXT1, LMOD1, ST3GAL6, CYP2J2, COL1A2, ADA2, FBLN1, EIF4EBP3, ZBTB16, F2R,
ABTB2, ASPN, NAP1L3, COL3A1, JCAD, SPOCK1, PCSK5, DLGAP4, ABCG2, ZDHHC11, RAB31, COL1A1, AMOTL2, BMERB1, RRAS2, IGFBP2, BRD3, ATP13A3, ETV1, PDIA6, SH3BGR, MN1, SGCE, LZTFL1, MICAL2,
KMT5B, PNMA1, NOX4, MTCL1, FNBP1, FGL2, DYNLL1, BGN, ISLR, GABRA4, DUSP1, OMD, CCN3, YEATS2, MECOM, PHLDA1, ANXA4, SERPINE2, MTHFD2L, PRSS23, MAPT, TUBA1A, SLC30A1, TNFRSF12A, GABRB1,
KDM3A, ARID5B, DDAH1, NPPA, GSTT1, HNRNPH3, IGFBP3, TSC22D3, CLK1, SMNDC1, OGA, FOS, USP11, CCN2, ASNS, TSPAN9, DNAJB1, RHOBTB1, DDIT4, MXRA5, LTBP2, KDM5D, NMRK2, FMOD, HBA1,
C14orf132, SPARC, RSBN1, AXL, GLYR1, AKAP12, HEY1, HEPH, PDK4, DPT, ANXA5, SMAD7, MLYCD, ATP10D, SYT11, RNF38, EPHA3, ACSM3, CRLF1, KIDINS220, TBC1D8, HSPB1, SCRG1, SMAD6, MASP1,
PCSK6, CFHR1, SNCA, RASL11B, OGN, AZIN1, VCAN, ASAP2, ALPK3, PCCB, HS2ST1, HSPA2, COL4A3, SVEP1, MYL9, RABGAP1L, GALNT7, LAMB1, PKD2, RGS4, HMGB2, CRNKL1, PPDPF, TMEM43, PRELP,
BCL2, ELN, NPR3, CCN1, GATM, TRPS1, CCNG2, PLBD1, MATN2, SLK, EGR1, CDK19, TMEM140, LOX, ANKRD1, ETV5, XPO1, COL5A2, PIP4K2A, MYL4, LOXL1, ROR1, DIXDC1, SFRP4, AEBP1,
TULP4, FOXO3, FNDC3B, THBS2, ENPP2, RPS19, HSP90B1, COL14A1, SCN3A, PIK3CA, SNHG32, HBB, DDX3Y, TAGLN, FN1, CBFB, ATP9A, NUCB2, VSNL1, BEX1, SETBP1, SEC31A, PLCE1, ELP1, RSRP1,
DLG5

Down-regulated or lower (274):
BHLHE40, LRRC2, DVL1, CDC7, RASGRP2, AKR1C2, FGF12, IGFLR1, ME1, CSF2RB, PTP4A3, KAT2B, IDH2, IDH1, SLC2A3, DIRAS3, ATF3, RCAN1, ALAD, DEXI, CFI, FADS1, PIM1, SELENBP1, OPLAH,
DLEU1, CHPT1, IDI2-AS1, ANXA3, MS4A4A, IFI30, SRGN, RAMP3, IGF2R, CCL2, IGFBP4, ART3, PDP1, IFITM1, NFIL3, C1orf105, TFRC, ISOC1, BCL3, GADD45B, RETSAT, NAGLU, LACTB2, AGTPBP1, POMZP3,
ROGDI, TSC22D1, CD163, ADGRG1, PGM1, GPX3, H1-0, CD14, BCKDHB, SMG1P5, GCAT, TRMT61B, MRPS12, MX2, BCL6, DUSP13B, MEST, OSMR, SELE, AMD1, KCTD9, COQ8A, DHRS12, H2AZ1, KCNN2,
NQO2, JUP, NEAT1, KLHL7, CXADR, NRAP, C3, F5, PLAAT4, CRISPLD2, EYA4, SLC39A14, HCK, NR4A3, CCL8, RRAD, PCYOX1, TNIP2, MYL7, PYGM, HSPB3, ELP5, SNRNP25, AAMDC, SIK1,
CHI3L1, TRAPPC12, CD34, FYCO1, WDR62, SERPINA3, CACNB2, APLNR, KLHL41, C1orf115, C5AR1, AQP3, REV1, IFI16, MZT2A, IFIT1, GAS2, SLC29A1, SYNC, RAB15, PDZRN3, PRUNE1, C4A, MYD88, LARP6,
SLC19A2, SGK1, GTF3A, CES2, ETNPPL, EMCN, SLC5A1, IFI27, ASS1, RARA, ARL4C, NR4A1, NKX2-5, MCM6, NQO1, S100A8, PLTP, HILPDA, ENDOG, CLGN, THBD, WWP1, LYVE1, CD209, RSAD1,
CXCL2, S100A4, ATP6V0E2, MOCS2, ICAM1, CKB, PGD, H2BC5, AKAP1, MYBPC1, CORIN, ACOT13, IMPA2, ZP3, PGAM2, VEGFD, CYP1B1, FHL2, KCND3, CCL11, H1-2, ANKRD2, PLA2G2A, KCNIP2, APOBEC2,
SLC27A6, RBFOX1, STAT3, FBXL5, NDUFA5, PODXL, TPRKB, PDE4A, HLA-DMA, G0S2, XIST, ATP1B3, TPM3, TST, IGSF1, FBXW7, CCDC69, PPP1R13L, BCHE, PPP1R1A, EPHX1, PFKFB2, AZGP1, AKR1C1, PLSCR1,
SCD, ACADVL, CXCL12, RNF208, DAB2, PLEK, TJP2, NSG1, CXCL9, GFPT2, TGFBR3, MAPKAPK3, SMCO4, SERPINA1, PLAU, STEAP3, DSP, PTDSS1, ADAMTS9, MX1, UXS1, PLAUR, ACKR3, HIF1A, LDLR,
VSIG4, GPR4, ADIRF, ACKR1, EHD4, ADAMTS1, B3GALT2, NAMPT, MRC1, TM4SF1, F13A1, ISG15, LPCAT3, CHSY1, MIR21, CUTC, ICAM3, CEBPD, FCER1G, UGT2B4, FOSL2, NR4A2, FCN3, ETS2, MS4A6A,
MOG, MTUS2, S100A9, RARRES1, SIGIRR, TMEM223, SEC14L5, NIPSNAP3B, ALOX5AP, RBM3, ITGAM, DBNDD2, DLK1, OBSL1, APOD, MCRS1, RCAN2, SPATA20, MID1IP1, SERPINB1, RECQL, CCR1, KCNK1, MFSD1

Set: Cardiomyopathy, Dilated C0007193 human GSE3585 sample 198
Study: GSE3585
